AE-71-CB15_0.1uM
Homo sapiens, Harmonizome dataset NIBR DRUG-seq U2OS MoA Box Gene Expression Profiles

Dose=0.1uM, Ubenimex, Membrane Alanine Aminopeptidase (Aminopeptidase N) Inhibitors;Leukotriene A4 Hydrolase Inhibitors targeting ANPEP, LTA4H, LAP3 (Novartis, 72172)

Link: https://pubchem.ncbi.nlm.nih.gov/compound/72172
Set type: drug perturbation
Association: gene-drug perturbation associations by differential expression of gene following drug perturbation
Measurement: gene expression by RNA-seq

Increased expression (7):
- CDC20 (cell division cycle 20)
- RPS11 (ribosomal protein S11)
- LSM7 (LSM7 homolog, U6 small nuclear RNA and mRNA degradation associated)
- PITX1 (paired like homeodomain 1)
- FASTKD4 (FASTK mitochondrial RNA regulator 4)
- PPDPF (pancreatic progenitor cell differentiation and proliferation factor)
- TNNT1 (troponin T1, slow skeletal type)

Decreased expression (50):
- DDX23 (DEAD-box helicase 23)
- INO80B (INO80 complex subunit B)
- PER3 (period circadian regulator 3)
- STX2 (syntaxin 2)
- RWDD2B (RWD domain containing 2B)
- NLRP4 (NLR family pyrin domain containing 4)
- MRPL10 (mitochondrial ribosomal protein L10)
- AHCY (adenosylhomocysteinase)
- UNG (uracil DNA glycosylase)
- RTF1 (RTF1 homolog, Paf1/RNA polymerase II complex component)
- PALM (paralemmin)
- FAM193B (family with sequence similarity 193 member B)
- PAK4 (p21 (RAC1) activated kinase 4)
- PPP6R3 (protein phosphatase 6 regulatory subunit 3)
- ALG14 (ALG14 UDP-N-acetylglucosaminyltransferase subunit)
- NELFA (negative elongation factor complex member A)
- PPP1R15B (protein phosphatase 1 regulatory subunit 15B)
- SMCO4 (single-pass membrane protein with coiled-coil domains 4)
- CKAP4 (cytoskeleton associated protein 4)
- CHCHD7 (coiled-coil-helix-coiled-coil-helix domain containing 7)
- ENTPD4 (ectonucleoside triphosphate diphosphohydrolase 4)
- GOLGA4 (golgin A4)
- STARD13 (StAR related lipid transfer domain containing 13)
- PPIP5K2 (diphosphoinositol pentakisphosphate kinase 2)
- GNA13 (G protein subunit alpha 13)
- THAP11 (THAP domain containing 11)
- TAF4 (TATA-box binding protein associated factor 4)
- TMEM98 (transmembrane protein 98)
- MRM1 (mitochondrial rRNA methyltransferase 1)
- AP2A2 (adaptor related protein complex 2 subunit alpha 2)
- MTERF4 (mitochondrial transcription termination factor 4)
- C1QTNF12 (C1q and TNF related 12)
- DHDDS (dehydrodolichyl diphosphate synthase subunit)
- HNRNPA1 (heterogeneous nuclear ribonucleoprotein A1)
- EEFSEC (eukaryotic elongation factor, selenocysteine-tRNA specific)
- DHRS2 (dehydrogenase/reductase 2)
- CYP26B1 (cytochrome P450 family 26 subfamily B member 1)
- TPBG (trophoblast glycoprotein)
- CEBPB (CCAAT enhancer binding protein beta)
- TATDN2 (TatD DNase domain containing 2)
- INTS12 (integrator complex subunit 12)
- STAC (SH3 and cysteine rich domain)
- ZFYVE26 (zinc finger FYVE-type containing 26)
- MEF2D (myocyte enhancer factor 2D)
- CANT1 (calcium activated nucleotidase 1)
- MARCKSL1 (MARCKS like 1)
- RNPEPL1 (arginyl aminopeptidase like 1)
- PFKFB4 (6-phosphofructo-2-kinase/fructose-2,6-biphosphatase 4)
- SRSF9 (serine and arginine rich splicing factor 9)
- SOX17 (SRY-box transcription factor 17)
